Gene set: Bromodomain Inhibitor Mtor Lx95 GSE155923 2
Species: Homo sapiens
Database: Enrichr library RNAseq Automatic GEO Signatures Human
Study: GSE155923
Set type: genes differentially expressed between conditions of a GEO RNA-seq study

Up-regulated or higher (250):
ABCA2, ABCC8, ABLIM2, ABTB1, ABTB3, ACE, ACSF3, ADAM8, ADAMTSL2, ADCY1, ADGRG1, ADPRM, ADSS1, AHNAK2, ALCAM, AMPH, AMY2B, ARHGDIG, ARMCX2, ATP6AP1L, ATP8B1, ATP8B2, BAIAP2L1, BAIAP3, BIN1,
CACNA1H, CACNB3, CALCOCO1, CAPS, CARMIL3, CBX7, CCDC154, CCDC183, CCDC24, CCDC57, CELF5, CGA, CHD5, CHMP1B, CIMAP1C, CLDN9, CLIP2, CLIP3, CLMN, CNTN3, COL18A1, CPNE7, CREBRF, CRIP1, CTSF,
DACH2, DDC, DENND6B, DERL3, DGKQ, DIRAS1, DLG4, DOC2A, DSCAML1, DSE, DTX1, EHF, ENTPD2, EPHA7, ERBB2, FAAH, FADS3, FAM131A, FAM131C, FBXL20, FBXO25, FHIP2B, FIGN, FOSB, FRAT1,
GAA, GALP, GAMT, GAS6, GPC1, GPR108, GPR153, GRAMD4, GRIA1, GRIN3A, H6PD, HBP1, HCN2, HDAC10, HDAC5, HDAC7, HSD17B14, IFIT3, IGF1R, IL17REL, INPP5E, INSR, ISL1, ISYNA1, ITGA3,
KCNAB2, KCNC1, KCNC4, KCNH6, KCNMA1, KCNMB2, KCNQ1, KIF7, KIFC3, KLC4, KLF6, KLHL24, L3MBTL1, LAMA5, LCN10, LDLRAD4, LMNTD2, LMTK1, LRATD2, LRIG3, LRP1, LRRC3, LRRC56, LRRC75B, LY6H,
LYNX1, LZTR1, MAFF, MAGED4B, MAGEH1, MAP6, MCF2L, MCF2L2, MEGF6, MGAT3, MOV10L1, MST1, MUC5AC, MUM1, MYLIP, MYO15B, N4BP2L1, NACAD, NATD1, NEBL, NOL4, NOL4L, NOP53, NOTCH1, NOXA1,
NPDC1, NR4A3, OSBPL2, OSER1, PALM, PCED1A, PGGHG, PHF1, PIGQ, PITPNM1, PITPNM3, PLXNB3, PLXND1, PNCK, PNPLA7, PPL, PPP2R3B, PRICKLE4, PTP4A3, PTPRN, PTPRN2, RASAL1, RASGRP2, REPS2, RET,
RFX2, RGS11, RGS2, RHBDL1, RHBDL3, RHPN1, RIIAD1, RNF123, RNF215, RNF224, RORC, SCNN1B, SCNN1G, SDAD1P1, SDK2, SEMA3B, SEMA4D, SFRP5, SGSM1, SH3TC1, SLC23A2, SLC25A29, SLC34A3, SLC9A3, SLITRK6,
SMARCD3, SMOC2, SNCAIP, SP6, SPEG, SPIRE2, SPPL2B, SPSB3, SPTB, SPTBN4, SSPOP, STAB1, STK32A, SULT4A1, SYT13, SYTL1, TAGLN, TAMALIN, TCEA2, TECTA, THBS3, TMC4, TMEM134, TMEM59L, TNFRSF14,
TNFRSF25, TPM2, TPPP, TRAF1, TRO, TSNARE1, TSPOAP1, TTBK1, TTC21A, TTYH2, USP20, USP27X, USP51, WDR31, WDR45, YPEL5, ZER1, ZFTRAF1, ZNF135, ZNF251, ZNF517, ZNF662, ZNF704, ZNF853, ZSCAN18

Down-regulated or lower (250):
AASS, ACAT2, ACLY, ACSL3, AGR2, ALDH1B1, ALDH1L2, AMMECR1, ANK2, ANLN, ANO6, APBB2, ARHGAP11A, ARHGAP42, ARHGEF26, ASPM, ATP10D, ATXN1, AURKA, BIRC5, BTN2A2, BUB1, BUB1B, C2CD4A, CA14,
CALB1, CALD1, CAP2, CARMIL1, CAST, CCDC150, CCNA2, CCND1, CDC123, CDC25A, CDC6, CDCA5, CDCA8, CDH12, CDR2, CEMIP2, CENPE, CEP55, CGN, CIP2A, CKS2, CNN3, COL8A1, CORO1C, CRABP2,
CRYBG3, CTH, CTSC, CYB5B, CYP2J2, DBF4, DDIAS, DDX21, DIAPH2, DIAPH3, DLAT, DMRTA1, DNAJC22, DOCK9, DRD2, DSC2, EHD4, EIF2S1, EIF4G2, ELOVL6, ENOX2, EPB41, EPB41L5, EPS8, ERCC6L,
EXO1, FAM111B, FAM133A, FAM171B, FANCD2, FDPS, FEZF1, FKBP14, FKBP5, GAP43, GAREM1, GARS1, GATM, GFY, GLDC, GNL3, GPRC5B, GPSM2, H1-2, H2BC11, H2BC12, H2BC4, HOXA10, HOXA11, HOXD13,
HPDL, HSPA2, HSPA4L, HSPA9, HSPE1, HTATIP2, IDH1, IFIH1, IMP4, INHBE, KIF14, KIF20B, KIF4A, KIF5C, KNL1, KPNA2, KPNB1, LEF1, LIN28B, LIPG, LONRF3, LRRC59, LRRN1, LTV1, MAP2K6,
MCC, MCCC2, MCM8, MDGA2, MLLT11, MON1A, MPHOSPH6, MRM1, MRPL32, MTHFD1, MYD88, MYL12A, MYO10, NCAPH, NCDN, NEB, NETO2, NEUROD1, NFKBIB, NHLH2, NME1, NOP16, NR2F1, ORC1, ORC6,
OSBPL6, OXCT1, PAICS, PAK1IP1, PAK3, PALLD, PAX9, PDLIM3, PEG10, PIK3AP1, PIK3R3, PIR, PLAUR, PLIN2, PMM2, PNP, POLR3K, POP1, POSTN, PPEF1, PREX2, PRKCA, PRMT5, PRORP, PROSER2,
PRR11, PSMD12, PTGR1, PTPN13, PTPRK, PUS1, PUS7, QRFPR, RABEPK, RAI14, RALGAPA2, RAP1B, RASSF3, RBM24, RCAN2, RCC1, REXO2, RFX5, RND3, RNF8, RPN2, RRM2, RRS1, SACK1D, SAP30,
SCD, SDC2, SEC16B, SEC24D, SEM1, SEMA3A, SEPTIN11, SEPTIN6, SERPINI1, SESN3, SETD7, SGO1, SHMT1, SKA1, SKAP2, SLC25A19, SLC25A24, SLC35F2, SLC7A8, SLITRK1, SMC4, SMPDL3B, SNX9, SPAG5, SPART,
SPATS2, SREBF1, TBC1D1, TFAP2A, TGFB3, TMT1A, TNIK, TRAK2, TRIP13, TRMT6, TRPS1, TTF2, TUBA1C, TUBA4A, UBA1, UBE2T, USP18, UTP20, VCAN, VDAC1, VDR, WDR3, ZNF385B, ZNF826P, ZWINT
